CCDC158
Homo sapiens, Harmonizome dataset LINCS L1000 CMAP CRISPR Knockout Consensus Signatures

coiled-coil domain containing 158.  (NCBI Entrez Gene Database, 339965)

Link: https://ncbi.nlm.nih.gov/gene/339965
Set type: gene perturbation
Association: gene-gene associations by differential expression of gene A following perturbation of gene B
Measurement: gene expression by L1000 assay

Increased expression (249):
S100P, TCN1, MAGEA3, CXCL8, GOLGA8A, CNTN1, RARRES1, MT1X, GABRP, RNASET2, ANXA1, HSPA1A, STXBP2, LXN, MYBPC1, MT1H, MT1F, CYBA, ALDH1A1, TGM2, MT1G, TFF1, CYP1B1, KRT19, C3,
GPRC5A, HERPUD1, HS2ST1, MAT2A, MT1HL1, C1S, IRS2, AKAP12, ACTA2, MAGEA12, MSMB, MT2A, UCP2, KRT7, PRAME, CXCL1, CARMIL1, PTK2, CDKN1A, MUC5B, MT1M, PSCA, CXCL5, CFD, ADD3,
ISG20, GCNT3, PROM1, SLC2A5, VEGFA, LTF, ZYX, TGFA, OLFM4, PTGES, ROBO1, KCNJ16, SLC30A1, LUM, SIK1, GALC, RNPS1, TNNC1, MT1E, TMT1A, BHLHE41, TCIM, TTN, CEBPB, MKNK2,
FCGBP, GPRC5B, MSLN, ZFP36L2, STATH, SLC2A3, FXYD3, ACTA1, FXYD5, MVP, TGFBI, WDR7, CCL20, FABP7, CSRP2, SYNM, MMP7, PLAUR, WASHC4, GOLGA8H, TNFAIP3, SLC5A6, MUC5AC, MYL2, HSPH1,
TNNT1, KLHL24, LGALS1, RTN2, ARPC1B, COBL, TNNC2, SLC6A14, SLN, PSMD4, SLC39A4, LMO2, PIK3IP1, ST8SIA1, PCSK5, COG7, SAT1, GNPTAB, TESC, KRT13, STC1, EPCAM, CCN2, MFSD1, ACAA1,
CAMK2N1, GRB7, TSPAN1, LGALS3BP, ARAP2, COL5A2, SPINK1, GPM6B, IDH1, GSTK1, BCL3, FXR1, COX4I1, DES, ZFPM2, RNF128, CEMIP, PTPRM, GPD1L, KLHL41, MID1IP1, PPM1H, HEY1, DAXX, CYP1A1,
MME, TSPO, DMD, SAMD4A, REG1A, ECM1, LCN2, HMGA1, RELB, MYH2, SRGN, CTNNA2, PLTP, PDCD4, GRINA, DKK1, SGK1, LYZ, CALB1, CNN1, PLIN2, PDE4A, EFEMP1, MYL1, LBH,
DRC9, LAMB1, SLC16A5, GRIA1, HBEGF, IQCK, PON2, NUDT4, MSX1, KYNU, UPK1B, MXI1, DIPK1A, CTNNB1, MAP1LC3B, CAST, POU2AF1, PTCH1, GOLM1, CYRIA, SPATA2L, DHRS3, KRT18, IL6, MYOT,
NARS1, C1orf115, GALNT12, PFKFB3, BCAS1, ELF3, PDE4B, TIMP1, JUNB, SEMA5A, DNAJC10, FSCN1, JAK1, ACTN2, PLLP, GRK5, PIR, LDB3, MMP11, IKBKE, PADI2, CSRP3, TPM2, TMEM268, MMP12,
YPEL5, ETHE1, MARCKS, OPHN1, NRCAM, HOMER1, XPNPEP1, KARS1, IGF2BP3, MINK1, NDRG1, ZBTB18, PYCARD, SERPINA1, NFE2L2, LY75, CKM, COQ8A, DTNA, EFHD2, SIRPA, OFD1, HK2, ELF1

Decreased expression (248):
MAP7, SSBP2, DNAJA3, LDOC1, TLR4, CXCL10, CD9, SPRED2, ARG1, NVL, SPINK2, GAL, HOPX, BEX3, AUTS2, IMPA2, GPX3, BPHL, XPO7, CYB5A, BEX1, RNASE1, IDO1, PRDX2, CALML3,
PXDN, CXCL9, S100A2, TPSAB1, CLU, SLC27A2, RPS4Y1, TMEM126B, SLIT2, ESR1, RXRA, KRT1, AKR1B1, PON3, LRRC17, GET1, RPA3, NDUFB6, NPR3, NQO2, DSC1, CXCL14, ELN, SERPINI1, CLC,
CNPY3, CGA, CILP, PCK1, SFTPC, HAL, SPRY2, CXCL11, POLR2L, CDCA4, DEGS1, LCE2B, ALDH3A2, CA2, NANOG, HBD, NSD2, SELENOP, FAM30A, DAPK1, NINJ2, PBX3, GLO1, FCER1A, BST2,
SFN, REXO2, KRT10, SDC2, HOXB2, CD300A, EPHX2, GUSBP3, GSTA4, PEX3, LAPTM4B, CNIH4, GNAO1, ENSA, LORICRIN, CPVL, STK26, CTSK, IFI44L, AURKB, LAMP5, CREB1, KRT2, FBP1, PCLAF,
CRIP2, FLRT3, EPHA4, KCNE4, CPA3, CIDEA, FGFR1, ELP5, DHFR, LST1, ENPP1, TEX30, SPON1, SGCB, GUCY1A1, DACH1, GET3, KCNK5, SKIC2, ECI2, SPRY1, VCAM1, LMNA, GUCY1B1, GPR88,
LYRM4, PSMD10, KANK2, JAM3, MAGT1, PDGFC, LMO3, NREP, NRGN, SPTSSA, HPN, TSPAN5, FGFR3, ERG, S100A12, LTA4H, ENO1, NOTCH1, RRAGA, IRX5, DLEU1, HBB, SPRR1B, ANGPT1, SRSF1,
TMEM14B, SIX1, ALG8, DSG1, CPB1, MTARC1, HOXC10, DPAGT1, LOXL1, LSM5, PDZK1, MPC2, PPA2, MRPS30, SPART, PCYOX1, FBN2, SPP1, RNF5, PEX10, COMP, GGH, GFRA1, RAPSN, GUK1,
AK2, SFTPA2, SCGN, CDSN, KLK5, EIF1AY, TMEM45A, ATP6V1B2, HLA-DQB2, BCHE, PRDX4, SLC37A4, AKR7A2, COL5A1, PLBD1, MRPL39, IGLL1, NOTCH2, RAB38, DEFB1, CDC42EP3, ARHGAP29, AQP1, RP2, ALOX15B,
ARHGAP22, MFAP2, HMGCS1, SLC19A1, PON1, DSTN, TFR2, TNFSF4, MFHAS1, PIEZO2, CST6, RMND5B, MED28, PER3, SYNJ2, SPIN1, ITGB3BP, CBX1, KCNN2, AKR7A3, TIPRL, VANGL1, PSMA3, GSTT1, TMEM165,
MN1, TWIST1, TOX3, FGL2, GBP1, CACNA2D2, WT1, CCNF, EXPH5, HPX, BCAT2, CD1D, SNX7, ADARB1, TIMM8B, SH3BGRL, MYH10, ISOC1, RHOH, IPO9, THY1, KLK7, SC5D
